Organism: Homo sapiens
Source: Harmonizome dataset CMAP Signatures of Differentially Expressed Genes for Small Molecules
Set type: small molecule perturbation
Association: gene-small molecule associations by differential expression of gene following small molecule perturbation
Measurement: gene expression by microarray

Increased expression (100):
- A4GALT (alpha 1,4-galactosyltransferase (P1PK blood group))
- ADAMTS12 (ADAM metallopeptidase with thrombospondin type 1 motif 12)
- ADAP2 (ArfGAP with dual PH domains 2)
- ADD2 (adducin 2)
- ALDOB (aldolase, fructose-bisphosphate B)
- APOBEC2 (apolipoprotein B mRNA editing enzyme catalytic subunit 2)
- ARAP1 (ArfGAP with RhoGAP domain, ankyrin repeat and PH domain 1)
- ARHGEF17 (Rho guanine nucleotide exchange factor 17)
- ATP2B4 (ATPase plasma membrane Ca2+ transporting 4)
- ATP6V0A2 (ATPase H+ transporting V0 subunit a2)
- C3 (complement C3)
- CACNA1I (calcium voltage-gated channel subunit alpha1 I)
- CAMK4 (calcium/calmodulin dependent protein kinase IV)
- CDK13 (cyclin dependent kinase 13)
- CDKAL1 (CDKAL1 threonylcarbamoyladenosine tRNA methylthiotransferase)
- CHAT (choline O-acetyltransferase)
- CHRNB1 (cholinergic receptor nicotinic beta 1 subunit)
- CHST4 (carbohydrate sulfotransferase 4)
- CLSTN2 (calsyntenin 2)
- COX6A2 (cytochrome c oxidase subunit 6A2)
- CPA2 (carboxypeptidase A2)
- CR1 (complement C3b/C4b receptor 1 (Knops blood group))
- CSNK1G1 (casein kinase 1 gamma 1)
- CTSF (cathepsin F)
- DCAF1 (DDB1 and CUL4 associated factor 1)
- DDX51 (DEAD-box helicase 51)
- DRC11 (dynein regulatory complex subunit 11)
- ELOVL2 (ELOVL fatty acid elongase 2)
- ESRRA (estrogen related receptor alpha)
- ETAA1 (ETAA1 activator of ATR kinase)
- FBXL7 (F-box and leucine rich repeat protein 7)
- FEZ1 (fasciculation and elongation protein zeta 1)
- FHL1 (four and a half LIM domains 1)
- FLJ11292
- FLJ22184
- GFER (growth factor, augmenter of liver regeneration)
- GPLD1 (glycosylphosphatidylinositol specific phospholipase D1)
- GTPBP4 (GTP binding protein 4)
- H4C5 (H4 clustered histone 5)
- HERC3 (HECT and RLD domain containing E3 ubiquitin protein ligase 3)
- IDS (iduronate 2-sulfatase)
- IFNA17 (interferon alpha 17)
- IL1RAPL2 (interleukin 1 receptor accessory protein like 2)
- IL4R (interleukin 4 receptor)
- IL5RA (interleukin 5 receptor subunit alpha)
- INO80D (INO80 complex subunit D)
- KHDRBS3 (KH RNA binding domain containing, signal transduction associated 3)
- KLHL22 (kelch like family member 22)
- LAMB3 (laminin subunit beta 3)
- LILRA6 (leukocyte immunoglobulin like receptor A6)
- LOX (lysyl oxidase)
- MAP2K5 (mitogen-activated protein kinase kinase 5)
- MAP4 (microtubule associated protein 4)
- MAPK14 (mitogen-activated protein kinase 14)
- NCDN (neurochondrin)
- NCR2 (natural cytotoxicity triggering receptor 2)
- NDUFB7 (NADH:ubiquinone oxidoreductase subunit B7)
- NLRX1 (NLR family member X1)
- OPCML (opioid binding protein/cell adhesion molecule like)
- OVGP1 (oviductal glycoprotein 1)
- PAFAH2 (platelet activating factor acetylhydrolase 2)
- PCSK6 (proprotein convertase subtilisin/kexin type 6)
- PDAP1 (PDGFA associated protein 1)
- PDZK1IP1 (PDZK1 interacting protein 1)
- PHEX (phosphate regulating endopeptidase X-linked)
- PIM2 (Pim-2 proto-oncogene, serine/threonine kinase)
- PLEKHF1 (pleckstrin homology and FYVE domain containing 1)
- POPDC3 (popeye domain cAMP effector 3)
- PPARD (peroxisome proliferator activated receptor delta)
- PTGDR2 (prostaglandin D2 receptor 2)
- RABEP2 (rabaptin, RAB GTPase binding effector protein 2)
- RBMS2 (RNA binding motif single stranded interacting protein 2)
- RGS14 (regulator of G protein signaling 14)
- RNF8 (ring finger protein 8)
- RPL35A (ribosomal protein L35a)
- RPS4Y1 (ribosomal protein S4 Y-linked 1)
- SAFB (scaffold attachment factor B)
- SARDH (sarcosine dehydrogenase)
- SDC2 (syndecan 2)
- SH2D3A (SH2 domain containing 3A)
- SLC22A17 (solute carrier family 22 member 17)
- SNTG1 (syntrophin gamma 1)
- ST3GAL5 (ST3 beta-galactoside alpha-2,3-sialyltransferase 5)
- TBC1D2 (TBC1 domain family member 2)
- TCN1 (transcobalamin 1)
- TENM4 (teneurin transmembrane protein 4)
- TGM2 (transglutaminase 2)
- TM4SF1 (transmembrane 4 L six family member 1)
- TMEM53 (transmembrane protein 53)
- TUBA3C (tubulin alpha 3c)
- TWF2 (twinfilin actin binding protein 2)
- VAMP1 (vesicle associated membrane protein 1)
- VDR (vitamin D receptor)
- VN1R1 (vomeronasal 1 receptor 1)
- XRCC6 (X-ray repair cross complementing 6)
- YIPF2 (Yip1 domain family member 2)
- ZDHHC14 (zDHHC palmitoyltransferase 14)
- ZER1 (zyg-11 related cell cycle regulator)
- ZFP36L1 (ZFP36 like 1 zinc finger CCCH-type)
- ZFPL1 (zinc finger protein like 1)

Decreased expression (98):
HOXC13 NPY1R CFD DNAL4 BAP1 SLC12A5 FANCC RAB4B CLCN6 ZBTB44 ACTL8 PCYT2 FBXL2 ZNF180 A1CF STEEP1 P3H1 AMPD1 STRN MAST3 GAMT AMFR BICRA AGBL5 FOSL1
FGD1 ZNF324 C11orf68 SLIT2 C6orf47 TMEM242 POMGNT1 PELI1 CWC25 HMOX1 KLHL36 GPX2 TTF2 GTF3C5 H2BC17 QSER1 ACTR3B MITF TAOK1 MXD3 C3orf52 DHX35 MYO1F PIGT PRPH
GFOD1 LRRC8E TUT1 BRAF RPAP1 LOC257152 CCNO SCN1B SMG9 ZSCAN31 TRAPPC14 RBM38 C1orf35 NEIL3 TMUB2 FBXO31 LYRM9 TMA16 SLC12A9 ZNF532 FLRT3 SERPINA5 ZNF574 GPATCH3 H4C4
TTLL1 METTL16 DNALI1 ANKRD40 GPR143 SCD5 BTBD8 SLC26A2 RNF126P1 CCDC9 TMEM121 ZNF468 KLHL12 SERPINF1 VAX2 HDAC3 VCPIP1 ALS2CL F3 ATG2A PARP16 ERN2 SFT2D2

Gene list: acepromazine-2769
